diprophylline-1689
Homo sapiens, Harmonizome dataset CMAP Signatures of Differentially Expressed Genes for Small Molecules

Set type: small molecule perturbation
Association: gene-small molecule associations by differential expression of gene following small molecule perturbation
Measurement: gene expression by microarray

Increased expression (98):
ABLIM3, AFG2B, AGPAT3, AIF1, ALDH3B1, ARPIN, ATF6B, ATN1, BBS9, BORCS6, CAMKMT, CAPN5, CAPN9, CATSPERZ, CDKN1C, CLSPN, DGAT1, DHODH, DMAC2L, EFNA3, EMC1, ERCC1, ETAA1, EXO5, F5,
FGFR1, FHL1, G3BP1, GNG7, GPRASP1, GPX2, GSTCD, H4C3, HEY2, IGHM, IKBKE, IL17RA, IL1A, ING1, INO80D, IRF5, KCNK10, KDM5A, KIAA0319L, LDLRAD4, LMO4, LOC399491, LRP2, LRRFIP1, MAP3K2,
MCF2L, MCM3AP, MIER2, MMP25, MST1, MST1L, MYCL, NF1, NFYA, NIPSNAP3B, OSGIN1, PAIP2B, PLEKHM2, PLK3, PMCH, PMS2P2, PRDX2, PRKAA1, PTPN21, QKI, RANBP1, RANBP3, RHPN1-AS1, SCAI, SEMA4G,
SLC2A11, SLC35D1, SLC4A4, SLC4A8, SLC8B1, SNTA1, SP100, SYNJ1, TBL1Y, TCF7L2, TMEM63A, TRMT9B, TRPV6, TTC9, VASH2, VEGFA, ZBTB43, ZBTB48, ZFP36L1, ZFP36L2, ZNF134, ZNF286A, ZNF350

Decreased expression (95):
A4GALT, ABHD14A, ALPK1, ANO10, ARHGAP10, ARHGDIB, ARHGEF10L, ARRB2, ATAD3A, B4GALNT1, BBS7, BEX4, CASZ1, CCDC88C, CDC42BPB, CEP170B, CEP72, CFD, CGA, CHKB, CLCN5, CPAP, CTNNBL1, DEPTOR, DHRS7B,
DZANK1, ECHDC3, EEF2KMT, ELMO3, ENO2, EPHA2, ERO1A, FBRS, FBXL2, FLRT3, FSTL3, GMPPA, GNA12, GPR87, HLA-J, HMOX1, IFI35, IL4R, KIF13B, KRT13, LAMB3, LIG4, LMCD1, LRFN4, LZTS3,
MGC12488, MSL2, NIPAL2, NRSN2, OR7E156P, PCSK7, PEX26, PIN1, PJA1, PLA2G10, PMEPA1, POLR1HASP, PROS1, QSER1, RAB3A, RAB4B, RECQL4, RGS19, RIBC2, SIDT1, SLC12A9, SLC20A2, SLC25A40, SLC39A7, SMPDL3B,
SPAG4, STK25, TAOK1, TBL3, TGFBRAP1, TINF2, TMEM62, TOMM22, TRAF2, TSPAN1, TUBA3D, UBE2NL, UBXN6, UBXN8, WDR4, ZBTB25, ZDHHC18, ZNF573, ZNF7, ZNF778
